Organism: Homo sapiens
Source: Enrichr library LINCS L1000 Chem Pert Consensus Sigs
Set type: genes differentially expressed after treatment with a drug or compound
Resource: https://maayanlab.cloud/sigcom-lincs/#/Download

Up-regulated or higher (246):
SMARCA1, CD34, TGFBR3, CX3CR1, PPP2R1B, ENO2, MAOB, SASH3, PTPN7, CNPY3, PDE3B, COL3A1, GPNMB, DENND2D, KRT19, ADA, PRDX2, ARHGDIB, TNFSF10, PEG10, SLC6A8, PDZD2, BAD, SORD, NCKAP1L,
SCGB2A1, GATM, CFI, GUCY1A1, DKK1, COG2, MPP1, PAAF1, LMO4, NKX3-1, ALDH1A2, TOX, AKR7A2, RPS4Y1, HLF, MYO5C, THY1, SCGB2A2, PCSK1, TMEM176B, ENPP2, SHTN1, SCGN, A2M, COL6A2,
HMG20B, COL15A1, EGR3, HOXB7, ALG8, ERGIC2, PLTP, PODXL, MKNK1, LCP2, ITM2A, MCOLN1, F3, CTSH, FRZB, DGLUCY, CCR1, CAV1, PVALB, CD84, SELENOP, CAPZB, EPHX1, NDP, EFNA1,
DDHD2, TMEM176A, NR1H3, CSF1R, PLVAP, PDHX, LSP1, SLC1A3, SLCO2B1, ST6GALNAC2, ITPKB, C3, ZW10, LEF1, HILPDA, CXCL10, FOLR1, SLC27A3, CDKN2A, PLK1, PDAP1, CADM1, LGALS3, PGAM1, RHOBTB3,
TMSB15A, GLUL, PLD3, PFKP, RAB5C, CPM, IVNS1ABP, LPL, AUH, BCAP31, CPE, COL1A2, CD209, TSPAN12, AP2B1, CD83, CD14, AP2M1, CD99, KCNJ8, BHMT2, SNX10, MS4A6A, EIF2AK1, MAGEA12,
TSPAN7, CHMP4A, EPHX2, CILP, FMOD, GPC3, OARD1, ASRGL1, C2CD5, USP18, GALNT12, HCLS1, RGL1, VTCN1, SERPINA1, BSG, WT1, EGFL6, NCKIPSD, LGALS9, CAMKK2, ASPA, PMM2, GCLC, ELOVL5,
SCNN1A, GANAB, PPIG, PRPF19, KLHDC3, DDX39A, AFP, C1S, CLDN10, ST18, SCG2, RAD23A, COL6A1, RNF130, CHGB, NR1H2, MNS1, MGP, VWA5A, LAIR1, GPM6B, CSRP2, KDM5D, IKZF1, WLS,
CD163, SCGB1D2, AMPD3, SERPINA5, SERPINI1, RAD23B, OXR1, SPRY1, ACP6, GPX3, GALNT6, SUV39H1, POLR2E, ATP6V0E2, CHN2, SNRPB, TCTA, EGR2, NES, ACSS3, PBLD, OLFML2A, MMP10, LTF, MAGEA3,
RPS6KA3, ZDHHC6, SLC25A1, HLA-DPB1, TMPRSS3, FUS, GLG1, TMEM135, EEF1AKMT3, TMT1A, SLC12A7, CLEC2B, GPRC5B, PLAAT3, VCAM1, CFB, NRCAM, RCAN2, PIGP, NAT1, MXRA5, SPARCL1, MEIS2, MBNL3, TPBG,
BST2, ST6GAL1, PEG3, PSMD10, GSTA1, CP, IFIT1, MRPS30, COX15, VSNL1, IQGAP2, TNS3, PROM1, CCDC47, MPI, DSP, PSMD3, C1QA, CDC20, SERPINF1, PTPRN2

Down-regulated or lower (247):
ACTA1, ADAM8, ADCY9, ADGRB1, AHSP, ALCAM, AOPEP, APC2, AREG, ARHGEF4, ATP2A2, ATP2B1, ATP5PD, ATP8B1, AZU1, BASP1, BICD2, BID, BIRC7, BTG1, CACNA1S, CALML5, CAVIN2, CCND2, CD52,
CD55, CD79B, CDC42SE1, CDKN1A, CEACAM5, CEACAM6, CEBPB, CFD, CKM, CKS2, CLC, CLIC3, CLIC4, COL10A1, COX7B, COXFA4, CPA3, CRELD2, CRIP1, CST6, CST7, CTBP2, CTSG, CXCL12, CYP51A1,
CYTIP, DDIT4, DEFA4, DEGS1, DENND1B, DES, DIPK1A, DNAJB4, DPEP1, DSC3, DSE, DSG3, DUOX1, DUOX2, DUSP26, EAF2, ECM1, EDEM1, EDN3, EFEMP1, ELANE, ENAH, ENOPH1, EPN2, ETS2,
EVPL, FBN2, FHL1, GALNT10, GAREM1, GAS1, GDF15, GLP1R, GLRX, GLTP, GP1BB, GPD1L, GREM1, GRN, HBB, HBD, HIP1R, ID1, IER5, INHBA, INSR, ISG20, ITGA2B, ITGB7, ITGBL1,
ITM2C, IVL, JAG1, JCHAIN, JMJD6, KANK1, KCNF1, KCNK10, KIF1C, KLF4, KPNA3, KRT13, KRT20, LDB3, LDOC1, LGALS4, LMCD1, LRP4, LSM5, LST1, LXN, LY6D, MALL, MAP4, MAP7,
MBOAT2, MCL1, MICALL1, MKNK2, MMP3, MPO, MS4A3, MTCL1, MXRA7, MYBPC2, MYH10, MYH2, MYL1, MYL3, NELL2, NNMT, NOTCH2NLA, NPAS2, NPEPL1, NT5E, NVL, OGFRL1, OLIG2, PACSIN3, PCDH9,
PCLAF, PDLIM5, PDZD8, PF4, PFDN4, PHLDA1, PKP4, PLCB4, PLN, PLPPR3, POLR1D, POU2AF1, PPBP, PPP1R3C, PRG2, PRKCA, PRTN3, PSCA, PYCARD, RAB2A, RAPGEF2, RASSF2, RETN, RFTN1, RGS1,
RHCG, RNASE2, RNASE3, RPS17, RPS27L, RPS6KA2, RRAS2, S100A12, S100A8, S100A9, S100P, SATB2, SCNN1B, SCPEP1, SDC1, SEL1L3, SEMA5A, SGCA, SHB, SIK1, SLC12A2, SLC1A1, SLC24A3, SLC30A1, SLURP1,
SNRPD2, SPINK1, SPOCK1, SPRR1A, SPRR2B, SPRR3, SQLE, SRGN, SUPV3L1, TACC2, TCAP, TCL1A, TGFA, THAP11, THBD, THBS1, TIGAR, TLE4, TLR4, TMEM131, TNFRSF17, TNNC2, TNNI1, TNNI2, TPM2,
TRIM16, TSPO, TSPYL5, TTN, TUBA4A, TUFT1, TXN, TXNDC9, TXNIP, UQCRQ, VCAN, WDTC1, WIF1, WIPI1, WNT5A, WSB2, YPEL5, ZBTB16, ZBTB18, ZEB1, ZNF586, ZNF750

Set: YL-57
